Organism: Homo sapiens
Source: Harmonizome dataset GEO Signatures of Differentially Expressed Genes for Gene Perturbations
Set type: gene perturbation
Association: gene-gene associations by differential expression of gene A following perturbation of gene B
Measurement: gene expression by microarray

Increased expression (251):
AAR2 ACTN3 ADM ADORA3 AFF3 ALKAL2 ALPL ANKRD45 ANPEP ARHGAP25 ASS1 ATP1A2 BCAR3 BCYRN1 BMP3 BST2 C1S CA11 CARM1 CBLC CBLN1 CCAR1 CCDC74A CCND1 CD177
CDH24 CEACAM21 CEACAM22P CFC1B CHP2 CHST9 CKB CLCA4 CLDN11 COL13A1 COL20A1 COL23A1 COL28A1 COL4A1 COXFA4L2 CRABP1 CST1 CT45A3 CXCR4 CYP1B1 CYP26A1 DDHD1 DEFB1 DEFB103A DLG5
DLK1 DLL1 DMBX1 DMRTA1 EBF2 ECHDC3 ECM2 EEF1A2 EFEMP1 EFNB1 EGR1 ENO2 EOMES EPCAM ERVFRD-1 EVA1A FAXC FGG FOXC1 FOXI2 FSHR FZD2 FZD7 GALNT8 GJA1
GNG13 GPR160 GRIN2D GSTO2 HAND1 HAUS4 HCG26 HCN4 HHEX HIF1AN HSF5 HYAL1 ICOS ID3 IER5 IFITM1 IGSF21 IL6 ITFG2 ITGA5 KCNK12 KCNMB4 KDR KIF1A KMT2C
LAMC3 LANCL3 LEFTY2 LGALS1 LGALS3BP LHFPL5 LINC00608 LOC284379 LOX LRATD2 LRFN3 LRIG3 LRRC10B LRRC52 LRRC57 MACROD1 MAD2L1 MAGEB4 MESP1 MFAP4 MIB2 MIR1296 MIR1299 MIR148A MIR190A
MIR299 MIR548F2 MIR597 MIR608 MIR617 MIR635 MOXD1 MRPL34 MRPS33 MS4A6E MT1X MTREX MYO18B MYOZ3 NET1 NHLH1 NKX2-2 NRF1 OGN OLFML2A OLFML3 OR10A2 OR4C6 OR52H1 OR5AR1
OR8J1 OTX1 OTX2 OVOL2 OXT PAPPA PCDH10 PCDHB5 PCDHGA12 PDE6C PDXDC2P PHF21B PHTF2 PKD1L2 PKDCC PNPLA1 PPIL4 PPP2R5A PRP4K PTPDC1 PTPN22 RAB17 RABGEF1 RARRES2 RASGRP2
RASL11B REEP5 RGMA RHOD RIPOR2 RIPPLY1 RNY5 ROR2 RPS20 RRAS RUSC1-AS1 S100PBP SAMD3 SAMSN1 SAT1 SCARF2 SCGB2A2 SEC14L1P1 SEL1L3 SEMA5B SERPINE2 SERPINH1 SHISA2 SHISA3 SI
SIGLEC12 SIRPA SLC10A4 SLC16A5 SLC16A6 SLC18B1 SLF1 SLURP1 SMIM24 SNAI2 SNORA12 SNORA30 SNORA80A SNORD3A SNORD3C SNORD3D SNX1 SOX15 SOX17 SP5 SPARC STAP1 STMN2 TENT5B TET2
TFAP2D TFPI TMEM101 TMEM14EP TMEM42 TMEM54 TMT1B TNNT1 TNRC6A TSPAN19 TTYH1 TUBB2A TWIST1 UBXN7 VHRT VWF WFDC2 WRAP73 XAGE3 ZFP28 ZIC2 ZIC3 ZNF581 ZNF585B ZNF625
ZNF705D

Decreased expression (227):
PANX2, HBE1, MIR181C, RAD17, LIPN, CEP128, PKP2, TMPRSS12, STK32B, SPON1, CREG1, RGS5, SYNPO2L, FANCD2OS, CAV3, MAGEB3, ELK4, FZD4, MIR503HG, ZNF140, CTSG, WNT5A, LRRN4, CLDN18, CSRP2,
QRICH1, SLCO1A2, ADIG, POPDC2, RGL1, SASH3, CD1C, LAMA1, MIR526A2, SH3RF2, EPHA4, SERAC1, SMYD1, SF3B6, MT2A, H19, KLHDC8A, MRPL55, VCAN, SPINT3, ADAMTS14, KCNIP3, ENO3, PTN, LYPLA2,
MEIS1, TRAF3IP3, LYPD6, ABITRAM, PRXL2A, NAALAD2, CYB5D1, CBLN2, LONRF3, SLC1A6, FRZB, LIX1, ATF7IP2, LIMA1, GUCY1A1, LCP1, MMP11, OR5C1, CDKN2B-AS1, ABCA8, CEMIP2, IGFL2, RGS2, OR5T2, CACNA2D4,
MIR95, LYPD6B, HAND2, SOX3, RYK, PXDNL, BAMBI, CT45A1, CGNL1, SLC4A7, PGK2, TRIM47, CAP2, CDK6, HAPLN1, DOK4, NDUFB11, ETV3L, GNG11, CABYR, SNORD71, PBX3, RBM20, ADGRA3, ACER1,
TDRD3, RAB40AL, LRRC32, GLTP, TNFSF11, NDFIP2, GDPD5, POLR1B, PIP, TFE3, CTRC, MEF2C, ARHGDIB, CASP4, JAML, INPP5K, CFL2, OBP2A, NRDC, COL22A1, ITGAE, SLAMF6, NPY, CACNA1D, HSPH1,
TMEM100, DDX60, BAGE3, ACTA2, AGO4, DGKI, HS3ST6, OLMALINC, LMBR1L, CALML3-AS1, SEC63, RGS4, TREML2, SHANK1, CNKSR3, GTPBP8, MLLT11, NR0B1, BPNT1, BPNT2, MIR376A1, IZUMO1, GGCT, GPR137B, HOXB2,
RHOBTB3, LEF1, ISL2, DPPA2P3, SIM2, DDX18, SLC35F1, FNDC5, SLC17A8, PGA5, ABCA5, EMILIN2, DNAH2, KIFAP3, MCUB, CBX8, MYH10, PRLR, KRT39, KANK3, GSTA2, RHOU, UNC13B, STON1, VIM,
SYT4, TMEM88, MT1G, OR2H1, SNCAIP, SIRAL2, CCDC3, LONRF2, TXNIP, MNAT1, METTL2B, FIS1, SCG5, HEATR5A, SC5D, TUBB6, PYROXD1, CYCS, POLG2, NKX3-1, MYT1L, SLC30A3, MYLK3, FBF1, MIR361,
PDGFRA, RGS7, SCARNA6, TNC, HMGCS1, LIME1, COX20, SPAG1, PAQR8, PRICKLE1, ZCCHC10, ZSCAN1, SVEP1, RDH10, OR1D2, PPP1R13B, PRXL2C, RRP15, AIM2, RFTN1, RCN1, FRMD6, NRP1, SLC47A1, ALLC,
ALDH1A2, OR6C65

Set: TMEM88_KD_GSE43805_682_human_hES cells differentiated along the cardiac lineage
Study: GSE43805
Link: http://www.ncbi.nlm.nih.gov/geo/query/acc.cgi?acc=GSE43805
